Hippo Lats1 Scaffolds Beclin1 GSE117116 1
Homo sapiens, Enrichr library RNAseq Automatic GEO Signatures Human

Study: GSE117116
Set type: genes differentially expressed between conditions of a GEO RNA-seq study

Up-regulated or higher (250):
CHST15, AC068533.7, PCDHGA10, GALM, DNAJB5, SPTSSB, SYP, RASSF2, RALGPS1, TCN2, DUSP5P1, CH17-385C13.2, CTSE, AKT3, NRP2, ZSCAN18, TRIM62, CRISPLD2, RIBC2, BACE1, XDH, SEMA3G, F12, KLHDC9, ZNF826P,
CA11, SLCO2A1, GSTM3, SCN8A, LYRM9, NYNRIN, LYG1, RASSF5, SCUBE3, PLEKHG1, KCNJ5-AS1, PRELP, SCAMP5, FMOD, IGLV1-51, SV2A, PLPP3, PHC1, KCNJ3, SMKR1, CER1, PTGES3L, TP53I11, COL3A1, SNN,
ANXA2R, PARD3B, RP11-176H8.1, COL2A1, PARM1, RP11-486A14.1, RHOQP1, TTC21A, TRIM21, ZNF584, SPOCK2, C6, RP3-437C15.1, MXRA7, CDC50B, GCKR, SLC22A3, OR8A1, FOXO3B, GFRA1, PPT2-EGFL8, CFAP97D1, CRYM, TMEM86A, CICP16,
CADPS, AP006285.2, PCDHB11, RP11-75L1.2, F2RL1, CCNI2, ZNF497, PCDHB12, DENND2A, RP4-730K3.3, LETM2, RP11-403F21.4, MYO5B, APOL1, TMEM145, DNAAF9, GPC4, DCC, RASEF, CNIH2, NPR1, OAS3, SCUBE2, GPR176, SERPINA6,
PRSS12, TRPV2, RAB37, ZNF433, NATD1, MAN1C1, RBP1, SAXO2, AP006285.1, ADGRL3, ERAP2, MATN2, NEBL, FAM174B, CRX, SMOC1, LIAT1, SEC14L2, PLA2G2A, ARL2-SNX15, NCF2, ARHGAP24, PLXDC1, C1R, RP11-745O10.4,
HIP1, RP11-520B13.8, ABLIM2, CTD-2132N18.3, PRSS23, ANGPT2, RPSAP69, RTN1, NRAP, EVL, FAM229B, CDH1, COL4A3, GAB2, TSPAN7, THEM5, SFXN3, MS4A10, H2BC20P, FAM149A, GPC5, PKD1P5, TLCD5, FAXDC2, SLC2A10,
TFR2, DAPK2, GLIPR2, PCDHB15, ZSCAN2, RP5-966M1.6, A2M, TMEM98, SATB2, SHOX2, MARVELD3, CIB2, DNMBP, GBP3, SRSF12, FMO1, PLPPR4, VWA5A, RELN, PTGER4, SEPTIN8, FABP2, ITIH1, TMEM200B, ODAD4,
TRANK1, CSMD1, TP53INP2, MS4A2, AC013264.1, RP11-819M15.2, ZNF599, MAFF, KIF3C, SPATA24, TIAM2, ADM, MEAK7, CASTOR3P, USP27X, RP11-146B14.1, TOX, CFAP144, LILRA2, CUX2, SLC38A3, LTBP1, PNMA1, TTR, FMNL3,
CLUL1, PTGFRN, TNN, NLGN2, SPATA31H1, P4HTM, LRRN1, TMEFF2, CFAP95, CEMP1, RP4-539M6.19, ZFYVE1, DGKE, TUBA1A, SP110, KIF5C, BDH1, HOGA1, COL4A4, ZSWIM5, HABP2, LAMP5, ZNF608, PARVA, FAM20A,
YPEL2, SVIL, SEMA4F, METTL24, PLA1A, IL11, ZNF816-ZNF321P, HHAT, DZIP1L, HEPHL1, COL11A1, PIK3IP1, SLC44A2, ACP3, FYN, BTN3A1, PLIN2, H3P6, SHF, AC110926.4, GPR161, PDX1, TSHZ2, FAM187A, TIGIT

Down-regulated or lower (250):
ABCA10, ABCC4, ABHD14A-ACY1, AC009302.2, AC021106.1, AC073063.10, AC241585.1, ACADL, ACOT12, ACOX2, ADAM23, ADAMTS1, AGMAT, AHSG, AL354822.1, ALDH1L2, ANAPC1P1, ANXA1, APOB, ASB4, ASNS, ATP6V1C2, B3GAT1, BLMH, BRINP3,
C1orf53, C2CD4A, C9orf153, CASP4, CD226, CD38, CDH17, CDH19, CDR1, CHCHD1, CHST9, CIMAP1B, COLEC11, CP, CPA6, CPN2, CRYBG1, CTC-429P9.4, CTD-2010I16.1, CUBN, CXCL5, CYB5D1, CYP4F12, DAB1, DDC,
DDX43, DDX50P1, DNM3, DTX4, EEF1A1P17, EEF1A1P3, EGLN3, ENKUR, ENPP2, EPHA3, EREG, ERICH2, ETF1, FAM120A, FAM81A, FAT2, FGF14, FGF23, FLI1, FOXL2NB, FOXQ1, FTH1P16, FUT8, GABRE, GABRP,
GAPDHP62, GCNT1, GNAL, GOLM1, GPR180, GREB1L, GXYLT2, HACD1, HAL, HAVCR1, HCAR3, HNRNPA0, HPGD, HSP90AB3P, IL12RB2, INSIG1, ITGA2, JCAD, KCNS3, KCTD15, KCTD9P4, KDM1B, KIF5A, KLF15, KLF4,
KNG1, KPNA7, KRT23, LATS1, LATS2, LDHA, LHX4, LIMD1, LIN28B, LIPH, LOX, LPAR3, LRP8, MACC1, MACROD2, MAT1A, MBLAC2, MCC, MCTP1, MCTP2, MDN1, MEP1A, MEST, MGAT4A, MGAT5,
MRPL34, MST1L, MTARC1, MTCO1P12, MTHFD2, MTHFS, MTND1P23, MYOCD, MYOM3, NAV3, NDUFB6, NDUFC2, NOTCH4, NPIPB6, NPL, NPM1P39, NQO1, NR1H4, NRK, OLR1, ORM1, ORM2, PALM2AKAP2, PATE4, PCDH20,
PDCD5, PDSS1, PECAM1, PET117, PKIB, POPDC3, PPARGC1B, PPIEL, PRDX1P1, PRKAG2, PSAT1, PTMA, PTPRQ, PVRIG, RAB11FIP2, RAB27A, RAB40A, RASSF10, RBM47, RGCC, RGS2, RIC3, RNASEL, RP11-140L24.4, RP11-155G14.5,
RP11-177B4.1, RP11-206L10.8, RP11-212D19.4, RP11-269M20.1, RP11-26J3.4, RP11-295K3.1, RP11-30H9.1, RP11-404G16.2, RP11-493E3.1, RP11-497H16.7, RP11-530N7.2, RP11-574F21.3, RP11-619A10.1, RP5-1000K24.2, RPL12P38, RPL22L1, RPP40, RPS15AP1, RRS1, S100A9, SACK1A, SAPCD1, SCGB3A2, SGPP2, SH3TC2,
SHC4, SHISA9, SLC1A3, SLC51B, SLC6A14, SLC7A1, SLC7A6, SLPI, SMG1P2, SMG1P6, SOD1, SOX21, SRGAP1, STARD8, STC2, STK39, STXBP5L, SYDE2, TAL1, TAS2R4, TAS2R6P, TBC1D4, TBX19, TCERG1, TECRL,
THAP2, TIMCC, TMEM200A, TOMM5, TP63, TRIM10, TRIM6, TRPM6, TSACC, TTC34, UBE2FP1, ULBP1, UPF3A, VEGFD, VEPH1, VGLL3, VN1R108P, VSNL1, VWDE, WHAMMP3, XKR9, ZCCHC2, ZNF114, ZNF154, ZNF652
